Organism: Homo sapiens
Source: Harmonizome dataset Tahoe Therapeutics Tahoe 100M Perturbation Atlas
Set type: drug perturbation
Association: gene-drug perturbation associations by differential expression of gene following drug perturbation
Measurement: gene expression by RNA-seq

Increased expression (100):
SMAD3, EFNA5, SAMD4A, FNDC3B, CP, NRG3, HLA-B, CFB, RAD51B, PITPNC1, SPTBN1, ZSWIM6, APOL1, DOCK5, RNF213, HIVEP2, ARHGAP26, TPT1, TGM2, BACE2, TMC5, MT2A, CMIP, SERPINA1, LPP,
EXT1, LCN2, PDE4D, CAMK1D, SEPTIN9, HLA-C, KIAA1217, IMMP2L, ATXN1, IFIT3, AHNAK2, KYNU, MUC4, PLEC, MX2, STAT1, NABP1, APOL2, MT1E, CEMIP, SGMS2, MUC16, RSAD2, EGR1, IFI6,
MX1, DHRS3, EPAS1, INTS6, NRIP1, ZMIZ1, DDX60L, PMP22, TFPI, FAM107B, SLC5A3, PARP14, CFLAR, LARP4B, KRT19, HLA-E, MYO1E, IFIT2, SGPP2, RIMKLB, MAML3, SPSB1, RIGI, NPAS2, NHS,
OAS3, IGF2BP2, MBD5, ZC3HAV1, SP100, ISG15, RPS8, RPS12, ITGA3, MAML2, ABTB2, KLF6, ZC3H12C, GRB10, SEMA4B, RPS3, PFKFB3, PCDH7, IFI44L, HERC4, B4GALT5, SHB, GALNT2, RPL13A, CATSPERB

Decreased expression (100):
PTMA, TMSB10, HSP90B1, ITGB1, F3, TSC22D2, NDRG1, RBPJ, POTEF, TMSB4X, EIF1, S100A6, ACTG1, FTL, PKM, AKAP12, NPEPPS, ADAM9, SPAG9, RBM39, VIM, WSB1, LAMB3, RAB6A, PGK1,
PRRC2C, RIOK3, MMP7, CXCL8, PDIA3, HSPA5, FLNB, KMT2E, EZR, KDM5B, RTN4, KMT2C, P4HA1, MAP1B, UBC, RPLP1, YWHAZ, BCAT1, UBA6, ERO1A, SEMA3A, HSP90AA1, TPM4, RAB1A, CCNL1,
ACBD3, ASPH, HELZ, TOP2A, NAMPT, JUP, GFPT1, HSP90AB1, CALM1, FUT8, OGA, GPRC5A, ERRFI1, WIPF2, PTPN12, ATP1B1, KDM3A, PLAU, TXNIP, HILPDA, MT1X, GNAS, UGCG, NPM1, PDIA6,
HIF1A, GOLGA4, MEF2A, FAM13A, MAP1LC3B, SLC25A36, CANX, SEC23A, IER3, SEC24A, TFG, PLAUR, JMJD1C, NUCKS1, CTNNA1, TOP1, FAM162A, AKAP9, SRP54, LMO7, TANC2, NUP58, SEC31A, PICALM, COPA

Gene set: Lapatinib ditosylate_CFPAC-1
Lapatinib ditosylate perturbation in CFPAC-1 cell line (Tahoe Therapeutics)
